# EGR4 KD HUMAN GSE40558 CREEDSID GENE 3030 UP

Organism: Homo sapiens
Source: ChEA3 benchmark signatures
Content: genes that go up after a single transcription factor is knocked out, knocked down or overexpressed (GEO study)

Genes (258):
AHSP, AKAP14, AMBP, ANGPTL4, ANKFN1, ANKRD1, ANKRD30BL, AOAH, APOD, ARL10, ARL14, ARMCX1, ARR3, BHLHE23, BRINP3, BRS3, C4BPB, CACNA2D3, CACNG1, CACNG5, CADPS2, CAGE1, CALHM4, CALR3, CATSPERB,
CCDC28B, CCDC73, CCKAR, CCNB3, CCR4, CCSER1, CD109, CD207, CD226, CD300E, CD37, CDKN1A, CDS1, CELA3B, CEP295NL, CFAP144, CFHR2, CLDN6, CLDND1, CLIP4, CNN1, CPM, CPZ, CRABP1, CREB5,
CRIPTO3, CRYBA2, CSNK1G2-AS1, CST6, CST7, CTAGE3P, CXCL13, CXCL9, CYB5R4, CYP1B1-AS1, DPF3, DUX3, EFHC2, ELANE, ELAPOR1, ELSPBP1, EPHB1, EPPIN, ERICH4, ERVFRD-1, ETV3L, F11, FAM169BP, FGF14, FGF17,
FNDC9, FRG2, FRRS1L, GABRQ, GABRR2, GARIN4, GARIN6, GATA1, GATM, GDF15, GDPD4, GFRAL, GKN2, GPR3, GRHL2, GZMK, H3C1, HACE1, HAVCR1, HCG4, HKDC1, HNF1A-AS1, HOXA1, HPSE2, HTR3C,
HYAL4, IFNA21, IKBKE, IL17C, IL1RAPL1, IL20RB, IL21R, IL2RG, IL6R, INHBE, INPP5D, INSM2, IQCF6, IRAG1, KCNJ9, KCTD16, KLHL10, KLHL30-AS1, KNCN, LANCL3, LCE1B, LEF1-AS1, LEMD1, LIN28B, LINC00269,
LINC00313, LINC00326, LINC00905, LINC00917, LINC01346, LOXL1-AS1, LRP2, LRRC43, LY96, LYZL4, MBD3L2, MBIP, MED18, MEP1A, MEPE, MOG, MROH2A, MS4A6E, MYF5, MYL1, MYRIP, MYT1L, NAP1L3, NCF4, NCKAP1L,
NHERF4, NINJ2, NLRP7, NOSTRIN, NR1H4, OASL, OBP2A, OLAH, OR10C1, OR5I1, OSGIN1, P2RX6, P2RY10, PABPC4L, PHF12, PHF13, PHOSPHO1, PLPPR4, POM121L10P, POU2F3, POU4F2, PPARA, PPEF2, PPP2R5B, PRAMEF1,
PRAMEF2, PRAMEF8, PRM2, PROX2, PRR15, PRSS35, PSKH2, PSMA8, PXDNL, R3HDML, RAB25, RAB42, RAB4B, RASGEF1B, RBFA, REC114, REM1, RHOB, RHOT1, RIPK3, RND1, RPL13AP17, RRP12, RTP5, S100A8,
SCGB2A1, SCUBE3, SELL, SHISA6, SHROOM4, SIGLEC1, SIT1, SLC12A6, SLC17A3, SLC22A8, SLC25A48, SLC35F6, SLC39A4, SLC5A10, SLC6A7, SLC7A11, SLC7A2, SLC7A3, SLC9B1, SLFN12, SNAPC1, SOX9, SPINK13, SRD5A2, SST,
STK31, STMN4, STX3, SURF1, SYT8, TDRG1, TFDP3, TMCC1, TMEM178A, TMEM31, TPPP2, TRABD2A, TRIM43, TRIM49, TRIM53AP, TRIM55, TRIM64, TRIM72, TRPM1, TSPOAP1, TSPY3, TSPYL6, TTTY22, TTTY5, VRTN,
WDR88, WNT5B, ZFP91, ZNF490, ZNF491, ZNRF4, ZP2, ZSCAN4
